Organism: Homo sapiens
Source: Enrichr library Gene Perturbations from GEO
Set type: genes differentially expressed after knockdown, knockout, mutation or overexpression of the named gene
Resource: http://www.ncbi.nlm.nih.gov/geo/

Up-regulated or higher (236):
PGK1, PTTG3P, BACC1, FTL, MIF, MT1X, BTG1, RPLP2, LRRC74BNL, VKORC1, NDUFV1, RPS10, SNRPD2, RACK1, RPL13AP3, EXOSC7, TOMM20, HK2, ANXA2P2, RPL13AP20, RPS2, TFRC, CBS, OGA, RPS20,
LGALS1, RPS28, RARRES2, RNU1-3, TOMM6, TMSB4X, PFKFB4, SALL4, DENND4B, PRDX5, GFPT2, EEF1A1, STC1, LDHA, ZIC3, PPFIA4, QPRT, NUDT1, RHOA, SEM1, TXNDC17, RPL4, PPP2R1A, ALDH7A1, EIF4A2,
RYBP, SRRM2, SLC25A1, VDAC1, TBCD, WBP2, AURKB, MT2A, S100A10, PFKFB3, ATP5F1B, BCKDK, LAMTOR2, TCAF1, COX4I1, EIF4B, SCD, RNA18S5, NOP53, ANP32B, TNPO3, H4C3, PRODH, ALKBH5, TMEM256,
TMEM258, CCR6, GARS1, CAMLG, SMARCB1, MDH2, HILPDA, IFITM1, RNF181, ZNF395, SLC16A3, GDI2, TMBIM6, ZNF462, DPYSL3, NDUFS8, VIM, ZNF876P, ALDOC, LAMTOR4, ROMO1, DGUOK, P4HB, RPL35, PARK7,
ARL2, AP2S1, NME4, CIRBP, RPL18, PTTG1, PFDN5, PHGDH, RPS3, NUCKS1, TFAP2A, EIF3D, RPL38, HMGCS1, MAGT1, VAT1, RPL5, MBOAT7, ZNF674, TPI1, RNA28S5, DPM3, IMMT, PGM1, IMPDH2,
CARHSP1, RPL19P12, COLGALT1, IGF2BP2, EIF4A1, IFITM3, EGR1, TXNDC12, RPL11, MAD2L2, H1-0, MT1F, BNIP3, KIF2C, NT5C, ORC6, DARS1, SF3B2, DDIT4, CST3, F2R, PTPRF, PDCD7, ZNF296, YEATS2,
RPLP1, SEPTIN9, SRSF5, RPL27, HSPB1, BHLHE40, APOE, RNVU1-18, UBA52, HMGA1, UQCRHL, EIF3L, RPL13A, ACSS2, RPL41, RPSAP9, RN7SL1, RPS3A, RHPN2, RPL23, RPL39, RCOR2, MT1A, PFKP, SUPT16H,
RPL36, UBA1, RRP7BP, RPS12, CKS1B, TOMM7, LAMA5, UBR4, GJC1, ADM, PKM, CKB, FASN, FAM162A, GPI, RPS18, GAPDH, APOC1, KXD1, LONP1, ENO2, PTTG1IP, LTA4H, MYL6B, FARSB,
BSG, OLFML3, LY6E, FSCN1, JUND, CLSTN1, BTBD2, RPS16, AGO2, TIMP1, NUCB1, RPS27, KRTCAP2, RPS19, RNVU1-7, POLR2H, DCXR, RPS11, RPS17, HDAC3, ECH1, PLTP, WDR54, TUBB2B, TPT1,
IFITM2, MSH3, SLC2A1, SLC2A3, GPX4, H1-10, TKT, RPL18A, DUSP3, GUK1, IGFBP2

Down-regulated or lower (364):
ACADM, ACP1, ACTB, ACTG1, ACTL6A, ACTR2, ADSL, AIMP2, AKIRIN1, ALDH9A1, ALPL, AMY1C, APEX1, ARF4, ARMCX2, ARPC3, ARPC5, ASH2L, ATP5F1A, ATP5F1C, ATP5MG, ATP5PB, ATP5PF, ATP5PO, ATP6V1A,
ATP6V1G1, BSCL2, BTF3L4, C1QBP, CALM2, CCNC, CCNI, CCT2, CCT3, CCT7, CCT8, CD24, CD81, CDC20, CDCA7, CDH2, CDK2AP1, CIAO2A, CLEC2D, CLIC4, CNDP2, CNN3, CNPY2, COMMD7, COX5A,
COX5B, COX7A2, COX7B, COX8A, CRLS1, CTPS1, CTSC, CYB5B, DDX21, DDX47, DDX5, DERA, DESI2, DHX15, DIMT1, DNAJA1, DNAJA3, DNAJB11, DNAJB6, DNMT1, DNMT3B, DPYSL2, DYNLL1, DYNLT1, EBNA1BP2,
EEF1B2, EEF1G, EID2B, EIF3I, EIF4A3, EIF4G2, ENO1, ERAP2, ERH, ETFA, EXOSC3, EZR, FAM53C, FAU, FRAT2, GAL, GDF3, GEMIN4, GHITM, GJA1, GLA, GLDC, GLO1, GLRX5, GNAS,
GPC4, GSPT1, GSTP1, GTF2A2, H2AC6, H2AZ1, H2BC12, H2BC5, H3-3A, H3P6, H4C14, HADH, HCFC1, HIGD1A, HINT1, HMGN1, HMGN2, HMGN4, HNRNPA0, HNRNPA1P10, HNRNPA1P33, HNRNPAB, HNRNPD, HNRNPK, HNRNPM,
HNRNPR, HPRT1, HSD17B12, HSP90AA1, HSPA8, HSPA9, HSPD1, HSPE1, HSPH1, ID3, IDH1, IGF2R, ILF2, IMP3, ITPK1-AS1, JARID2, JTB, KPNA2, KPNB1, L1TD1, LAPTM4B, LASP1, LMNB1, LOC100128288, LOC728554,
LSM2, MACROH2A1, MANF, MAP1LC3B, MAPK6, MAPRE1, MARCKS, MARCKSL1, MAT2A, MCM6, MCUB, MDH1, MED20, MGST3, MLLT11, MMADHC, MORF4L1, MORF4L2, MRFAP1, MRPL18, MRPL20, MRPL3, MRPL32, MRPL36, MRPL37,
MRPS6, MYCN, MYH10, MYL6, NARS1, NBPF9, NCBP2, NCOA4, NDN, NDUFA12, NDUFA8, NDUFB5, NDUFS3, NIFK, NIPA2, NLRP2, NOL7, NONO, NOP56, NSA2, NSDHL, NSUN2, NUCLEOLIN, NUDC, NUP160,
OAT, ODC1, OSBP, OSTC, PABPC1, PAPOLA, PARP1, PCBP1, PCMT1, PDCD6, PDHB, PDXDC1, PGAM1, PGD, PGRMC1, PHB1, PHF5A, PITHD1, PLS3, POLR2F, POTEF, POU5F1, PPA1, PPIAL4A, PPM1G,
PPM1H, PPP1CC, PPP2CA, PRDX1, PRDX3, PRDX6, PRNP, PRPS1, PRRC2C, PSMA5, PSMB1, PSMC1, PSMC5, PSMD10, PSMD14, PSMD6, PSMG1, PTBP1, PUF60, RAB10, RAB5IF, RAD51AP1, RAN, RANBP1, RBPMS2,
RCC2, RCN2, REXO2, RHEB, RPL12, RPL15, RPL17, RPL19, RPL21, RPL22, RPL24, RPL26, RPL29, RPL30, RPL31, RPL35A, RPL36AL, RPL7L1, RPL8, RPLP0, RPRM, RPS23, RPS26P11, RPS4X, RPS6,
RPS7, RPS8, SAE1, SAFB, SARAF, SCO1, SDHB, SEC61A1, SEC61B, SELENOF, SEMA6A, SEPHS1, SEPTIN2, SET, SF3A3, SFRP2, SFT2D1, SLC25A3, SLC25A39, SLC66A2, SLIRP, SMARCA4, SNAR-A1, SNRPF, SNRPN,
SNURF, SNX27, SNX3, SOD1, SOX2, SQSTM1, SRP14, SRP9, SRRT, SRSF1, SRSF2, SRSF9, SS18L2, STRAP, SUMO2, SUMO3, SURF6, SYNCRIP, TBCA, TCP1, TEAD2, TIMCC, TMED2, TMEM230, TMX2,
TOMM40, TRMT5, TUBA1A, TUBA1C, TUBB, TUBB3, TXN, UBB, UBC, UBE2A, UBE2N, UCA1, UCHL1, UPF3B, UQCRFS1, UQCRH, UQCRQ, USO1, VASH2, XBP1, XPNPEP3, XRCC5, XTBD1, YARS1, YARS2,
YBX1, YBX3, YWHAB, YWHAH, YWHAQ, YWHAZ, ZCCHC12, ZFAND5, ZFP42, ZMAT3, ZMPSTE24, ZNF207, ZNF428, ZSCAN10

Set: SMARCB1 OE human GSE35909 sample 1420
Study: GSE35909
